Silenced gene: CTSK
Species: Homo sapiens
Database: CM4AI KOLF21J CRISPRi Gene Perturbation Atlas, Harmonizome

Up-regulated genes (263):
ODF2, GPR146, TAS2R31, PCDHA3, AGAP2, SHOX2, GIP, TXLNB, OR52A5, INSM1, TNFSF15, SPMIP2, HSP90B1, KATNAL2, HCRT, FAM178B, TTC36, SNAP91, LSMEM1, PHEX, MPIG6B, H4C12, LY6H, MMP20, FETUB,
ZNF500, DRICH1, SLC49A3, TRPT1, BCAS1, MDGA1, THSD1, GK3, KLHL34, GABRR2, UNC93A, SQLE, ASH2L, BTBD16, GTF2A1L, LYPD5, ACKR2, NRN1, CCNO, MLN, CBARP, ANKRD40CL, EEF1AKMT3, OR52H1, ANXA13,
SLC35G5, DXO, PPP1R27, ADH1B, PRKAR1A, CD22, NTRK2, LYG2, TMEM275, GPC6, ADAM20, RORC, GCKR, DNAH12, BYSL, FBXW8, CCR4, ZCCHC18, GPBP1, SLC30A10, KLB, CLEC12A, MYEOV, CDH17, NPIPA8,
TTLL2, PSMD8, RAB20, ABCA12, RASA4B, ANKS4B, WNK3, CSTL1, LDHC, STC2, RHOXF2, SLC22A6, TOMM20L, HMGCS2, PGC, DUSP28, PAX8, BMP8A, RYR1, SBSN, STOML1, DOCK9, PLK5, SNAI2, OPRL1,
TMEM233, GNAT3, CD5, ZCCHC7, UGT2B7, SLC22A14, S1PR1, KIAA0040, VILL, TMEM130, STAR, PGCKA1, IL16, KDM5C, EPPIN, SFTPB, ZNF804A, CCER2, EYA4, PRR19, PRLR, SLC22A8, TTC38, ARB2A, CCNA1,
POPDC2, CLCNKA, IMMP2L, IZUMO4, CXCR2, TMEM236, MYEF2, ODAM, SAMD11, AMER3, C1QTNF1, MTFR1, PRSS37, ERVFRD-1, PRDM16, SLC25A45, PGAM4, MSANTD1, ANGPTL8, GBX1, SLC39A10, NANOS3, SFTPD, FRMD5, UPK1B,
PRG4, SMARCA2, COL6A6, OLFML1, ZSCAN2, ARR3, UBE4A, P2RX1, TLR5, PNLIPRP2, TTLL10, P2RX3, VWA5A, FAM180A, WFDC1, TBC1D9B, CCDC17, MBOAT4, SFRP4, EVI2A, MST1, PRDM7, IGIP, SLCO2B1, ASGR1,
ABLIM3, LMNTD2, GLRA3, NOTCH2NLB, CHRNB3, SPMIP7, FNDC7, GPAT2, NT5E, PPP1R13B, GNAT2, RGL2, CD27, PDCD2, AFF1, TMSB15B, ISLR2, KCNV1, IL9R, PI15, ALPK2, OVCH2, NLRP10, WBP2NL, GATA5,
ACOT1, DLX3, ENTHD1, ERICH6, HCRTR2, RNASE11, CALML6, CLRN2, GRAPL, CIMAP1D, SMIM47, PIK3R6, FBN1, NFIA, VWA7, MAN1A1, ATP6V0D2, LRRC43, OOSP1, EFCAB3, CFAP107, STK26, HMGCLL1, ADAM29, TNRC6B,
SERPINI2, LRRK2, DGCR6, PCGF1, BTNL3, RBM24, ZNF471, TPM4, CORO1A, OR56A3, TRPC7, SYCP3, GIPC3, EXOC3L1, ALOXE3, HSPB2, CD8B2, CD300LB, SLC17A8, CFAP99, LRRC15, ATAD3B, MYL4, GLT6D1, CDR2L,
PRR22, PCTP, DUSP8, GDAP1, CEP83, GYS2, CCDC87, CD68, CRB1, TMC8, CD274, ANKRD33, PHOX2A
